Organism: Homo sapiens
Source: Enrichr library LINCS L1000 Chem Pert
Set type: genes differentially expressed after treatment with a drug or compound
Resource: https://clue.io/

Up-regulated or higher (54):
- PSMB8 (proteasome 20S subunit beta 8)
- SELENBP1 (selenium binding protein 1)
- MID1 (midline 1)
- GADD45B (growth arrest and DNA damage inducible beta)
- HSD11B2 (hydroxysteroid 11-beta dehydrogenase 2)
- HOXC6 (homeobox C6)
- CELF2 (CUGBP Elav-like family member 2)
- NUPR1 (nuclear protein 1, transcriptional regulator)
- MX1 (MX dynamin like GTPase 1)
- FXYD3 (FXYD domain containing ion transport regulator 3)
- VAT1 (vesicle amine transport 1)
- PTN (pleiotrophin)
- MYLK (myosin light chain kinase)
- IFIT1 (interferon induced protein with tetratricopeptide repeats 1)
- PLPP1 (phospholipid phosphatase 1)
- TRIM2 (tripartite motif containing 2)
- CXADR (CXADR cell adhesion molecule)
- SERINC5 (serine incorporator 5)
- H1-0 (H1.0 linker histone)
- ENO2 (enolase 2)
- RAB25 (RAB25, member RAS oncogene family)
- MTSS1 (MTSS I-BAR domain containing 1)
- NDRG2 (NDRG family member 2)
- IGFBP2 (insulin like growth factor binding protein 2)
- RNASE1 (ribonuclease A family member 1, pancreatic)
- SLC26A2 (solute carrier family 26 member 2)
- GSTZ1 (glutathione S-transferase zeta 1)
- SNX11 (sorting nexin 11)
- MAP3K4 (mitogen-activated protein kinase kinase kinase 4)
- COL11A1 (collagen type XI alpha 1 chain)
- TRIM22 (tripartite motif containing 22)
- TCN1 (transcobalamin 1)
- HEPH (hephaestin)
- LIMK2 (LIM domain kinase 2)
- TMPRSS2 (transmembrane serine protease 2)
- TOX3 (TOX high mobility group box family member 3)
- ISG15 (ISG15 ubiquitin like modifier)
- IGFBP3 (insulin like growth factor binding protein 3)
- AOC1 (amine oxidase copper containing 1)
- RNASE4 (ribonuclease A family member 4)
- IFI27 (interferon alpha inducible protein 27)
- SMPDL3A (sphingomyelin phosphodiesterase acid like 3A)
- IFI44 (interferon induced protein 44)
- HSPA2 (heat shock protein family A (Hsp70) member 2)
- PGGHG (protein-glucosylgalactosylhydroxylysine glucosidase)
- MAN1C1 (mannosidase alpha class 1C member 1)
- FCGBP (Fc gamma binding protein)
- SELENOP (selenoprotein P)
- ENPP4 (ectonucleotide pyrophosphatase/phosphodiesterase 4)
- COX7A1 (cytochrome c oxidase subunit 7A1)
- MDK (midkine)
- BTG1 (BTG anti-proliferation factor 1)
- IGFBP5 (insulin like growth factor binding protein 5)
- IFI44L (interferon induced protein 44 like)

Down-regulated or lower (25):
ARL4C, BCAT1, BID, CDKN2A, CHST15, CXCL6, FAS, FOSL1, GAL, GZMK, HPRT1, HSPA14, ID1, LPL, ME1, MFSD12, NQO1, NR3C1, P2RX5, PCSK6, PLK1, PTX3, RPS11, TM4SF1, TRD

Set: LJP006 HT29 24H-AS-605240-0.37
